Set: interleukin-1_rat_chondrocyte_GDS2472_ligand:228
Species: Rattus norvegicus
Database: Enrichr library Ligand Perturbations from GEO
Study: GDS2472
Set type: genes differentially expressed after treatment with a ligand
Resource: http://www.ncbi.nlm.nih.gov/geo/

Up-regulated or higher (262):
Ppp1cc Cxcl1 Ltbp2 Nfkb1 Mitf Ctsb Il6 Ccnd1 Cstb Slpi Gadd45a Nek6 Egln3 Cd47 Gas7 Eaf1 LOC100912465 F3 Ripk2 Abcb1b Slc11a2 Esm1 Msn Hspa5 Slfn2
Nfkb2 G6pd Btg2 Glrx3 Egr1 Slc25a37 Col4a1 Gypc Cat Ercc1 Ccl7 Nqo1 Pde4b Gsap Slc20a1 Mdm2 Slc29a1 Fgf9 Atp6v1c1 Cxcl16 Mtap Pnrc1 Irak3 Pmepa1 Postn
Cxcl3 Nucb1 Ptges Pla2g4a Hsd11b1 Riok3 Col4a2 Mapkapk2 Ntn1 Zmiz1 Slc25a5 Psma6 Cyp26b1 Plscr1 Bhlhe40 Acadl Sgk1 Npas2 Slc43a2 Lhfpl2 Atp6v1e1 Birc3 Enpep Hmox1 Slc39a14
Atp11a Procr SETD8 Ndfip1 Slfn9 Gsta1 Plat Acsl4 Peli1 Nfkbia Htra1 Chi3l1 Niban2 Pxn Sdc4 Ccl2 Itpr3 Tgfb1 Nfkbiz Lcn2 Adm Vcan Npm1 Tfpi2 Atp6v1f
mt-Cytb Errfi1 Cyp7b1 Ipo5 Cd44 Slc16a1 Lbp B2m Clmp Psme1 Dusp6 Adamts1 Ppp3ca Tfg Piezo1 Ppp1r15a Ugdh Mt2 Mapk6 Txn1 Ass1 Zfp36l1 Ftl1 Mtmr7 Xpo1
Angptl4 Rap1b Tlr2 Snx18 Fbn1 Fosl1 Atp6v1g1 Serpine2 Rnf149 Cib1 Tifa Tgif1 Gstp1 Slc7a8 Angpt1 Mmp2 Ackr3 Adam17 Plau Fth1 Tnfrsf12a Ier3 Kpna3 Thbd Dcn
C3 Fip1l1 Shc4 Axl P4hb Epas1 Litaf Scin Rnf19b Pcp4 Gde1 Hspa8 Sulf1 Mt1a Coxfa4l3 Ccn3 Map6 Ndrg1 Eef1b2 Gdf15 Csf1 Cpd Cxcl6 Uap1 Ptp4a1
Znrf1 Maff LOC100363662 Akr1b15 Ginm1 Sypl1 Fst Fbxl5 Emp2 Klf15 Fabp4 Gfpt2 Optn Icam1 Atf4 Grem1 Edf1 Timp1 Pdpn Spp1 Slc48a1 Mcl1 Sdcbp Ch25h Mmp3
Slc2a1 Vegfa Ptgs2 Furin Vapa Stambpl1 Tgm2 DDIT4L2 Prdx5 Gng12 Ccl20 Cdo1 Mmd Irf2bp2 Ampd3 Cyp1b1 Mmp13 Map3k8 Pdgfra Hsph1 Cebpb Zc3h12a Sqstm1 Rbpj mt-Co2
Mgp Arhgdib Dusp5 Retreg1 Sod2 Mmp12 Il6st Sap18 Gcnt2 Skil Ran Iqgap1 Btg1 Lum Vdac3 Tslp Neurl3 Pla2g2a Prdx6 Fabp5 Slc39a8 Rhou Upp1 Cx3cl1 Ccl5
Kcmf1 Gpnmb Tnip1 Uck2 Adamts5 Bhlhe41 Txnrd1 Pvr Rab32 Insig1 Hprt1 Ninj1

Down-regulated or lower (338):
Abi3bp Acta2 Actb Aga Ahcyl1 Ahnak Aldh18a1 Aldh1l2 Anapc5 Anpep Anxa1 Anxa3 Anxa8 Ap2m1 Aqp1 Arf4 Arl1 Armcx2 Asah1 Aspn Atf5 Atp5mf Atp5mg Atp6ap1 Atp6v0d1
Atraid Bmp4 Bnip3 Bsg Grcc10 C1qtnf3 C1qtnf5 Cald1 Calu Ca9 Cav1 Cavin3 Ccdc80 Ccn2 Ccn5 Cd200 Cd81 Cd99 Cdc42ep3 Cdh11 Cdk14 Cdk4 Cdkn1b Cdkn3 Cemip
Clec11a Clic2 Clic4 Clu Cmpk1 Cnih1 Cnksr3 Cnpy2 Col11a1 Col14a1 Col1a1 Col1a2 Col2a1 Col3a1 Col5a1 Col5a2 Col8a2 Col9a1 Colec12 Commd3 Comp Cope Copz2 Cox6a1 Coxfa4l2
Crip2 Cryab Csgalnact1 Cst3 Ctdsp2 Cthrc1 Cxxc5 Cyb5r3 Dab2 Dbi Dkk3 Dmac1 Dmpk Dnajc19 Dpysl2 Dstn Dynll1 Ech1 Ehd2 Eid1 Emp1 Emp3 Eno3 Epb41l2 Eva1b
Ext2 F2r Fads1 Fam114a1 Fam180a Fat1 Fau Fhl1 Fibin Fkbp10 Flot1 Fmod Fstl1 Fzd2 Gas6 Gask1b Gda Gja1 Gm2a Golim4 Gpc4 Gpi Gpx1 Gpx4 Gpx7
Grb10 H19 H2az1 HIST1H2BH Hapln1 Hexb Hexim1 Hmgn1 Hmgn2 Hnrnpa0 Hnrnpk Hoxa11 Hspb1 Id1 Id3 Idh2 Ifi27 Ifi27l2a Ifitm2 Ifitm3 Itga11 Itgbl1 Itm2b Kcnk2 Kdelr1
Kdelr2 Kdelr3 Klhl13 Laptm4a Ldha Lgals1 LHFP Lima1 Lims1 Lman1 Lmcd1 Zfas1 H2az2 Loxl1 Loxl3 Lurap1l Lxn Macf1 Maged1 Map1lc3b Mapre2 Marchf2 Marcks Matn3 Mbd2
Mgat2 Mif Mmadhc Morf4l2 Mxra8 Myadm Myh9 Myl12b Myl6 Myl9 Myo1c Myof Ndufa11 Ndufv2 Nedd4 Nedd9 Nkain4 Npr3 Nptn Nt5dc2 Oat Ogn Omd Ostc P4ha1
Nupr1 Palmd Pam Papss1 Papss2 Pcolce Pdgfrb Pdgfrl Pdha1 Pdlim2 Pfn1 Pgrmc2 Pigx Pkig Plod1 Plpp1 Plppr5 Pls3 Plxdc2 Pmp22 Pnrc2 Ppfibp1 Ppic Prelp Prnp
Pros1 Prps2 Prss23 Psmb1 Ptk7 Ptma Ptprd Pttg1ip Pxylp1 Rab18 Rarres2 Rasgrp3 Rcn3 Reck Reep5 Ecrg4 Dipk2a Iftap C19h1orf198 Rhobtb3 Rnase4 Rnd3 Romo1 Rpl11 Rpn1
Rtn4 Ryk S100a10 S100a11 S100a6 S100b Sar1a Scara3 Scara5 Scp2 Scrg1 Sdc2 Sec11a Sec13 Sec22b Sec23a Sec24d Sec61b Selenbp1 Selenop Selenos Septin11 Septin2 Septin7 Serf2
Serinc1 Serinc3 Serpinh1 Sf3b5 Sgce Shisa5 Skp1 Slc38a2 Slc39a7 Slc44a2 Slc4a4 Slc66a3 Smoc1 Sncg Snx3 Sod3 Sparc Spats2l Spcs1 Sptan1 Srp14 Srpx Ssr1 Ssr2 Tagln
Tceal9 Tecr Tgfb2 Tgfb3 Thbs2 Thbs4 Tm2d2 Tmco1 Tmed10 Tmed2 Tmed9 Tmem223 Tmem258 Tmem43 Tmem59 Tmem9b Tnn Tpi1 Tpm2 Tpm4 Fam98a Tspan3 Tspan6 Tuba1c Tubb5
Tubb2a Txnip Ube2e1 Uqcrq Vcl Vegfd Vim Vkorc1 Xdh Yipf5 Zc2hc1a Zfp266 Zfp521
